Organism: Homo sapiens
Source: Enrichr library LINCS L1000 Chem Pert
Set type: genes differentially expressed after treatment with a drug or compound
Resource: https://clue.io/

Up-regulated or higher (85):
- AAK1 (AP2 associated kinase 1)
- ABCG1 (ATP binding cassette subfamily G member 1)
- AGL (amylo-alpha-1,6-glucosidase and 4-alpha-glucanotransferase)
- AKR7A2 (aldo-keto reductase family 7 member A2)
- ALDH1A3 (aldehyde dehydrogenase 1 family member A3)
- ALDH7A1 (aldehyde dehydrogenase 7 family member A1)
- AMDHD2 (amidohydrolase domain containing 2)
- ANGEL2 (angel homolog 2)
- ANK2 (ankyrin 2)
- ANKRA2 (ankyrin repeat family A member 2)
- APBA1 (amyloid beta precursor protein binding family A member 1)
- ARHGAP28 (Rho GTPase activating protein 28)
- ARSD (arylsulfatase D)
- ART3 (ADP-ribosyltransferase 3 (inactive))
- ASIP (agouti signaling protein)
- ATF7IP (activating transcription factor 7 interacting protein)
- AVP (arginine vasopressin)
- B9D2 (B9 domain containing 2)
- BABAM2 (BRISC and BRCA1 A complex member 2)
- BCL6 (BCL6 transcription repressor)
- C11orf71 (chromosome 11 open reading frame 71)
- CA12 (carbonic anhydrase 12)
- CACYBP (calcyclin binding protein)
- CAMK2B (calcium/calmodulin dependent protein kinase II beta)
- CAPG (capping actin protein, gelsolin like)
- CAPRIN1 (cell cycle associated protein 1)
- CBFA2T2 (CBFA2/RUNX1 partner transcriptional co-repressor 2)
- CCDC144A (coiled-coil domain containing 144A)
- CCNA1 (cyclin A1)
- CCNA2 (cyclin A2)
- CEP68 (centrosomal protein 68)
- CHRDL1 (chordin like 1)
- CLU (clusterin)
- CNNM3 (cyclin and CBS domain divalent metal cation transport mediator 3)
- COL18A1 (collagen type XVIII alpha 1 chain)
- COPS7B (COP9 signalosome subunit 7B)
- COPS8 (COP9 signalosome subunit 8)
- CORO1A (coronin 1A)
- CPOX (coproporphyrinogen oxidase)
- CXCL11 (C-X-C motif chemokine ligand 11)
- CYP1A2 (cytochrome P450 family 1 subfamily A member 2)
- CYP2A6 (cytochrome P450 family 2 subfamily A member 6)
- DAG1 (dystroglycan 1)
- DLGAP2 (DLG associated protein 2)
- DNAH3 (dynein axonemal heavy chain 3)
- DNTTIP2 (deoxynucleotidyltransferase terminal interacting protein 2)
- DSG2 (desmoglein 2)
- EIF4B (eukaryotic translation initiation factor 4B)
- EPHA3 (EPH receptor A3)
- EXOG (exo/endonuclease G)
- F10 (coagulation factor X)
- FAH (fumarylacetoacetate hydrolase)
- FBXO24 (F-box protein 24)
- FZD9 (frizzled class receptor 9)
- GADD45A (growth arrest and DNA damage inducible alpha)
- GLP1R (glucagon like peptide 1 receptor)
- GNB5 (G protein subunit beta 5)
- GRK6 (G protein-coupled receptor kinase 6)
- H2AX (H2A.X variant histone)
- HSPH1 (heat shock protein family H (Hsp110) member 1)
- HTR5A (5-hydroxytryptamine receptor 5A)
- IGHM (immunoglobulin heavy constant mu)
- ISOC1 (isochorismatase domain containing 1)
- KIF18B (kinesin family member 18B)
- LILRB3 (leukocyte immunoglobulin like receptor B3)
- MELK (maternal embryonic leucine zipper kinase)
- MIA2 (MIA SH3 domain ER export factor 2)
- MLLT11 (MLLT11 transcription factor 7 cofactor)
- NPY (neuropeptide Y)
- PATJ (PATJ crumbs cell polarity complex component)
- PGM1 (phosphoglucomutase 1)
- PLS1 (plastin 1)
- PRCP (prolylcarboxypeptidase)
- PRSS23 (serine protease 23)
- PSEN1 (presenilin 1)
- PTPRC (protein tyrosine phosphatase receptor type C)
- PTPRF (protein tyrosine phosphatase receptor type F)
- RADX (RPA1 related single stranded DNA binding protein, X-linked)
- RNH1 (ribonuclease/angiogenin inhibitor 1)
- RRAGA (Ras related GTP binding A)
- STX1A (syntaxin 1A)
- TCP11L1 (t-complex 11 like 1)
- ULK2 (unc-51 like autophagy activating kinase 2)
- ZNF586 (zinc finger protein 586)
- ZNF91 (zinc finger protein 91)

Down-regulated or lower (84):
ABCF2, ACYP2, ADAM22, ADCY9, ADD3, ADM, ADSL, ALPK3, APC2, ARHGEF3, ARIH2, ASGR1, ASMT, ASMTL-AS1, ATP2A2, ATP5PD, B3GALT1, BAHCC1, BFSP1, BIN1, BMP4, CACNB1, CAMK2B, CASKIN2, CASP3,
CCL18, CCNF, CD207, CDH6, CDHR1, CHD3, CIRBP, CISD1, CLDN7, CMAS, CROCC, CTRB2, DAXX, DDX3X, DENR, DIAPH1, DMAC2L, EIF2AK1, EMC7, ENPP1, EPB41L1, EPS8, ERAP1, ERLIN1, FAM149B1,
FBXO11, FDFT1, FKBP1A, FPGT, GHITM, GMNN, GNPDA1, H2AC8, H3C8, HERPUD1, HSDL2, JADE2, JMJD6, KBTBD2, LINC01565, LOC100506162, MNAT1, NR3C1, NRIP3, PCM1, PHKB, PRKAA2, RRN3, SGF29, SH3BP5,
SHB, SLC27A3, SMNDC1, SPTAN1, STAT5B, TRMT5, UBE2L6, UTP25, XBP1

Gene list: CPC014 HCC515 6H-BRD-K75081836-10.0
